# BRD-K94506829

Organism: Homo sapiens
Source: Harmonizome dataset LINCS L1000 CMAP Chemical Perturbation Consensus Signatures
Set type: small molecule perturbation
Association: gene-small molecule associations by differential expression of gene following small molecule perturbation
Measurement: gene expression by L1000 assay

Increased expression (301):
HSP90B2P, STK25, TEDC2, ITGB5, CCND3, DRD5, TSEN34, NPM3, SYMPK, DISC1, COPS8, CBR1, AAMP, TNFRSF1B, IL2, NDUFA10, NTSR2, PSMD1, SEZ6L2, PDLIM2, ILKAP, GSK3A, GTF2H4, TCOF1, CAPN10,
RNF114, KDELR1, DTYMK, RFX1, TFAP2A, COPS7B, SNRPA, SSTR4, CLDN17, ZNF814, PDYN, E2F1, DCTD, TRAM2, SMARCC1, NRGN, SNED1, ATN1, SCARB1, PDZK1, GJA5, RAE1, GABPB1, LGALS14, EIF4E2,
PRRG3, BLCAP, CCNP, ENG, C1orf35, BLTP2, CBX2, PPDPF, RAB5IF, RPL28, NUP62, TUBG1, H2BC9, CLCN2, CSH1, COASY, GHSR, TTLL4, MNMIP1, IL4, DUS2, PGPEP1, WNT3, PITPNM3, DHRS9,
PTENP1, SEPTIN2, ARF5, GJB5, ANXA5, FOXD3, PCDHGA9, GAS8-AS1, SYT13, UBE2S, THAP4, RUNDC3A, EMX1, OGDH, BLVRA, AANAT, ST8SIA2, CDK5RAP1, CHRM4, SIRT6, GHRH, DRC11, GUCA1B, NPBWR2, CLK2,
FAM222B, IRF8, ZBTB33, WDR4, UTY, INPP1, PTPN18, WNT6, IMPDH1, RXFP3, MGAT5, ROS1, ABCB8, MRPL41, TEX12, ISOC2, CCT3, H3C1, CTSD, TACR3, OVOL1, TRAF4, KCNG2, PCDHGB4, MYO19,
GDPD2, TRHR, OR2S2, CDT1, ZNF839, ALOX15B, GPR173, NCR2, POLD1, TRIM15, SFTPC, DHX35, RUFY1, OR11A1, GFOD2, CAMKV, GALT, LOXL3, GIGYF2, GDF9, TMEM143, FEZ1, ZNRF4, DIDO1, SIGMAR1,
KLF4, MLNR, RAB11B, GALR2, MOCS3, IFNA4, PDE6A, DLGAP2, SPTLC2, STX11, ROBO4, PRRG2, GNAI2, RPL18, RASL10A, TIAM2, TFF1, OR2F2, MGLL, UBE2I, MDH2, PDAP1, HDAC3, TAS2R13, DDX51,
GJA3, MYDGF, IL12RB2, NAPA, TRPC2, KRTAP2-4, PRKCB, PRKACB, MAPK7, S1PR5, ADAM11, POTEKP, PCDHA6, MMP28, PAX3, UTS2, H1-1, MPIG6B, THRB, BAIAP2, RPS6KB2, RPAP1, CALCRL, ZNF549, NDUFA3,
YIPF3, RASSF7, CWF19L1, PRPF31, CSE1L, BCL2L10, CPN1, PHACTR4, SAMD4B, RNF25, ADPRH, YWHAB, POLA2, SH3BGRL3, GPR68, TMEM74B, PLD3, HRAS, SLC67A1-AS, COG4, ADISSP, CST3, POLM, TNP2, PEX2,
FUT7, KCNA10, KLK5, AVPR1B, CHRNB3, AMPD2, CLDN18, RAD9A, FASTKD4, PLA2G2F, SECTM1, ARHGEF11, ZNF835, PLEKHH3, MMP14, NPY5R, USP9Y, CCDC9, ANAPC1, KCNJ4, MAP3K11, NMUR1, ARHGEF1, IL12RB1, CDC123,
TPH1, SLC38A12, EPHB4, LRFN4, NDUFS3, NUCB2, SLC6A20, SFTPD, DUSP7, SPMAP2, DDX56, NKIRAS2, DKK2, C2orf72, POP1, SLC35H1, PDIA3, PRDM12, DNAJC17, ELOA2, SOX18, CASS4, IFNB1, DOT1L, RTF2,
NXPH3, PRDX6, ZNF629, ATOSB, CPTP, RUSC2, KRCC1, SOSTDC1, KCNF1, KCNE2, YIF1B, ACTL7A, DUSP2, TUFM, ARPC1B, HSP90AB1, CPLANE2, HSD17B2, GSS, ZFTRAF1, SRM, LIG1, CEP131, LMTK2, COL17A1,
ABLIM3

Decreased expression (213):
AGL, SOD2, ZNF85, CEP295, ZNF430, DAPK2, LDLRAD4, ANKRD49, NR1D2, GEMIN8, TMEM135, PDCL, FERMT2, ANGPTL2, ACAP1, SPATA6, TMEM260, ZFX, TBC1D9, MORF4L2, ARHGAP5, PAIP1, DRC8, ZBTB10, SC5D,
ZNF253, TWF1, NID2, SAMD4A, INPP4A, MMP9, VLDLR, ZDHHC17, C1S, CD3D, TRIM23, TRIM24, FAM13A, CASD1, CASP9, BBIP1, DENND1B, CXCL2, AMPD3, ZNF93, KCNJ8, PDP1, TBC1D8B, KCTD3, GFPT2,
PLAAT2, ATP7A, DNM1L, ZNF107, JRKL, RGS16, SCN3A, ZNF43, TMF1, RAP2C, MAN1C1, ING3, TRAT1, ITGAV, ANK2, PLPP3, RBM41, HIVEP2, EIF2AK3, CSRP2, DIP2C, YPEL5, SQSTM1, PROX1, ZBTB1,
TTC28, C1orf54, SLC25A46, PELI2, ZNF443, NCF4, PIN4, KHDRBS3, GAL3ST4, IFIT5, KLHL26, WDFY3, AGO3, PPP1R11, PTGDR2, SNX7, BIRC3, PPFIBP2, RABGAP1L, MAGI2, DNAJC9, LGALS8, PGLYRP1, ATG14, PRPF4,
CRBN, CHN2, HES1, ABCA1, SUMO4, TCF7, SSX1, ZNF292, ZNF639, PUS7L, ICAM1, PANX1, SNCAIP, EIF1AX, MED13, ABCB7, HADHB, ENTPD4, NPAS3, ZNF14, STAC, RABIF, LPAR2, SRPRB, PTPN4,
UFL1, DCAF13, ARID5A, EIF2D, HIF1A, PCYOX1, LTB, OXSR1, CD177, CRTC3, STEAP4, IGBP1, ZNF484, ZNF195, UBE3C, VPS13C, ZNF91, EPCIP, APPL1, UST, FAM13B, ZNF529, DNAJC12, NQO2, KRT19,
CCL17, RRAGD, BCL3, CCDC93, SCAPER, KIF16B, MAN2A2, APOBEC3B, TSPAN15, EIF4E, LTF, SETMAR, NCKAP1, JAG1, SOCS1, TRADD, VEGFA, PIK3IP1, WWOX, PPM1A, CD247, DCAF4, PREPL, ZNF506, PDE5A,
MORF4L1, SATB1, FOXE1, SLC44A1, RRN3, GPR65, ARHGEF12, GALNT2, SRPK2, TRAF6, RLIG1, LHPP, CENPE, PDZD8, CXCL10, MAPK1IP1L, ABHD14A, SULF1, CREBL2, LDAF1, TCEAL1, FAM50B, QTMAN, ZNF410, SAMSN1,
EDNRA, BAG5, TENM1, MED21, RRM2, MAK16, CD3E, ADAM9, SMURF2, ITSN2, TTLL7, CEP135, ZNF273
